Organism: Homo sapiens
Source: Enrichr library LINCS L1000 Chem Pert Consensus Sigs
Set type: genes differentially expressed after treatment with a drug or compound
Resource: https://maayanlab.cloud/sigcom-lincs/#/Download

Up-regulated or higher (244):
EAF2, EIF5A, ELOVL2, HSD17B11, THBS1, SORL1, PECR, PRDX3, SH3BGR, PLAC8, PLP1, DLD, ZNF552, TSPAN31, ZIC1, CNN2, PLPBP, CLU, NAT1, TFDP2, SYK, TSPAN5, NDUFB5, GLUL, LST1,
ARL6IP1, TSPAN6, CHL1, CGRRF1, PDP1, IMPA2, GLDC, MRPS18A, CX3CR1, NDP, CHMP5, DPY19L4, ZBTB18, GAP43, ACP6, DCUN1D4, PAK1, RHOB, EFHD1, VAMP5, GOLT1B, SDHAF3, MRPL13, TMEM38B, NUDT21,
TPM4, TUBB2B, GGH, CCL20, PMP2, FGFR3, CETN3, SKP1, HSDL2, TFPI, SULT1B1, NAMPT, CRYZ, PXMP2, MAD2L1, IGFBP5, CLCA4, DHRS3, CA12, PTPRD, SDC2, S100A9, S100B, ASCL1, SELL,
KRT20, TCTN2, CA2, KLK6, CAPZA2, FABP7, PTX3, COX7B, B4GALT6, POLE2, GPM6A, SLC39A9, RCAN1, MCTP1, SUB1, PPP2R3C, TBC1D31, SLC15A2, NRN1, ZSCAN18, GPN3, SELENOP, NES, CDO1, SUCLA2,
CTNNB1, PLK1, CHEK1, LMO2, IFT52, SPRY2, DMAC2L, PLA2G2A, OPHN1, PSMA3, MYB, AZIN1, RPA3, SATB2, LYPLA1, SERPINA3, WIF1, APOBEC3G, PRKAR2B, S100A8, ATF3, ZNF528, TAF9B, STAR, SCRG1,
NUTF2, HSBP1, TUBB2A, PDCD10, PTPRZ1, MAOB, BGN, CLEC11A, DOK5, SERPINF1, CD52, CD69, CYB5R4, CXCL14, IER3IP1, ADD3, AOC1, CCK, CDC42SE1, EXOC5, RBM3, FEZ1, SEH1L, CD200, TSPAN7,
HILPDA, CD300A, HLA-DRA, GATM, DNTT, MAT2B, SFXN1, CDC42, PLGRKT, CEMIP, SPINK2, NXT2, NUP37, PDE4B, GLIPR1, NUDT11, ADAM28, AKAP7, FAM107A, CASP2, PTBP3, TNFAIP6, COX5B, SPRR3, RAB11FIP1,
PROM1, GMFB, CHI3L2, SLC26A2, GSTO1, CXCL8, TSNAX, HPRT1, LTF, SRPX2, FLT3, TEX30, FAR2, MMP1, ABHD17B, NOX1, DSCC1, CASP7, RAB13, ITM2C, CRIPT, LSM1, COMMD8, SNRPG, RIDA,
TXNDC9, NIP7, RCN1, FABP5, GLTP, TMEM14A, VAMP8, EGLN3, HOPX, MED7, HBB, SLC5A6, HIKESHI, PSMA6, PEX2, BAALC, UBE2V2, GINS2, LMNB1, ID3, RFC5, GFAP, NDFIP1, POLE3, NDUFV2,
RPRD1A, SLC26A3, MAP2K6, SLC35A5, TF, EVI2A, PLIN2, CD177, NREP, S100A7, CHMP1B, YWHAE, TFRC, STEAP1, SELENOW, PI3, GPM6B, ASH2L, NDRG2

Down-regulated or lower (245):
MGLL, PIAS1, MSRB2, HNRNPA1, PDGFC, LGR4, CHGB, SCGB1D2, RPP38, CCNL2, CRISP3, COL7A1, LSS, PARP6, DMXL2, SIK1, PIK3CD, G6PD, PUM1, COL16A1, TGFBI, PDXDC1, NAV2, PTPRM, FGG,
SCAF4, PXN, HSPA1A, STUB1, NFATC3, CCDC92, RPS4Y1, ALCAM, USP7, ANKRD11, FLNA, EGFL6, KLK5, CNPY2, KTN1, SFRP1, TULP3, MXRA5, ST6GALNAC2, NSDHL, EIF4G3, ODC1, SRRM2, MET, SEMA3C,
OSBPL10, DUSP4, SLCO1B3, FGF13, SUCO, GNA11, BICC1, DEGS1, NXN, FLRT3, PER3, STAP1, COL9A2, SCNN1A, DES, AKR1C2, USP3, P4HTM, KLC1, GRB7, MLPH, ATP6AP1, SCGB2A1, CRTAC1, WT1,
AMIGO2, CDC25B, SLC43A3, SLIT2, EXT1, ENTPD4, TMEM147, PLXNB2, BEX3, CD40, GADD45A, ACTG2, MAGEA3, DKC1, KLHL21, S100A11, NOTCH2, LRIG1, REEP1, PRPF3, SFRP4, GSDME, CHD4, AMOTL2, ABLIM3,
NUPR1, TPCN1, LAMA5, TRIB3, YY1AP1, CDR2L, ITGA3, PACSIN2, L1CAM, UBR4, TACC2, GSPT1, NPC1, SRPX, JCHAIN, SPP1, FAM50A, UPF3A, GDF15, PDE4DIP, PPP3CA, GPNMB, GDI1, RRBP1, NR3C1,
NINL, IRAK1, IRS2, DDX42, DOCK9, SETD5, RNPEP, KRT7, MMP7, NOTCH2NLA, DHRS1, ABCC3, MFAP5, ZNF638, ACSL1, JAK1, QPCT, KYNU, COL4A5, HLA-DQA1, SLC3A2, NPIPA1, FAM114A1, LAMC1, AKR1C1,
MAST2, TBC1D8, DNAJA3, CXCL9, LDOC1, TIAM1, CDC42EP3, TAX1BP3, NOP2, MICAL1, SGK1, MID1, PAX5, ABCC10, OSMR, MYOF, TNS1, IGF1, PON3, XPC, PFDN2, LPIN1, ARNT2, OXA1L, SMARCC2,
IGHMBP2, EIF2AK3, SMTN, C2CD5, MAF, RRAS2, PPFIA1, GABRE, DIPK1A, CELSR1, TGM2, EIF3B, SF3B2, RERE, RBCK1, PAN2, CCL19, PNOC, MICAL2, GNAS, KRT81, FAM13A, DVL1, KLF5, AP3D1,
ANXA3, PMM2, LIMCH1, NRP1, IGF2R, CYP4B1, AHNAK2, ZDHHC11, GOLGA4, CTSL, MITF, UBE2Q1, SPOCK2, TSPYL5, TSPAN4, MUC16, PEG10, GOLGA8A, PNN, BCAP31, KANK2, MEIS1, COL4A6, TRIO, MAP7D1,
FOLR1, MACF1, PFKP, LY6E, RTN1, ZFP36L1, HEBP1, MAGEA6, RPL10, KIF5B, PICALM, ZBED2, USP47, ARHGAP29, TES, TM4SF1, MX1, TGFBR3, KCNK3, LUC7L3

Set: SB-683698
